Gene set: P-5091
Species: Homo sapiens
Database: Harmonizome dataset LINCS L1000 CMAP Chemical Perturbation Consensus Signatures
Set type: small molecule perturbation
Association: gene-small molecule associations by differential expression of gene following small molecule perturbation
Measurement: gene expression by L1000 assay

Decreased expression (1):
E2F2
